SNRK OVEREXPRESSION HUMAN GSE30185 SAMPLE 1913
Homo sapiens, KEA3, kinase perturbations GEO library

Content: genes that change after a single kinase is perturbed (GEO study)

Genes (282):
AARS1, ADRM1, AHR, ALKBH5, ALPP, ARF1, ARHGEF2, ASCC2, ASNS, ATF4, ATP5MC2, ATP6V0E2, ATXN2, AUP1, B4GALT3, BCO2, BCYRN1, BOP1, BRAT1, BRD2, BRIX1, BTBD2, BTG1, C19orf48P, C1QBP,
CALM3, CBS, CCDC59, CCNG1, CCT2, CD81, CD99, CDC20, CDC37, CDH2, CDK2AP1, CDT1, CEBPB, CEBPG, CEBPZ, CENPB, CFL1, CKS2, CNIH4, CNOT1, COPS3, COX4I1, COX6A1, COX7A2, CTXN1,
CYC1, CYFIP2, DDA1, DDOST, DDX1, DEK, DNAJA3, DNAJC28, DNM1P46, DNMT1, DYNC1H1, DYNLL1, E2F3, EBNA1BP2, EEF2, EIF3D, EIF3K, EIF5A, EMD, EPN1, ERAL1, EVL, EWSR1, FAM3A, FAM50A,
FASN, FBL, FERMT2, FKBP4, FLOT2, FOXC1, FOXD1, FSCN1, G6PC3, GCN1, GDI2, GNL2, GPI, GRPEL2, GSPT1, GSTP1, H1-2, H2BC12, H4C3, HCFC1, HEBP2, HES4, HGS, HNRNPC, HNRNPUL1,
HSP90B1, HSPA1A, HSPA1B, HSPE1, IGF2R, IL18, ILF2, IRAK1, IRX3, ITM2B, JMJD8, KDM1A, KLHDC3, KPNB1, KRT17P5, LAMC1, LOC101927843, LRRC41, LSM2, LZTR1, MARCHF7, MARCKS, MATR3, MCM7, MED10,
MIF, MLLT3, MRPL36, NAA10, NARS1, NCKAP1, NCMAP, NCOA4, NDUFB10, NDUFB8, NDUFS8, NIFK, NME4, NOL7, NOP58, NT5C, NUCB1, NUP62, OAZ1, P4HB, PAF1, PAIP2B, PCBP1, PGRMC1, PHGDH,
PIN1, POLD2, POLE, POLR2A, POLR2F, PPP1R15A, PPP2CA, PPP4C, PPP6C, PRMT1, PSAT1, PSMB3, PSMC3, PSMC4, PSMC5, PUF60, RAB9A, RACK1, RANGAP1, RBM14, RBM23, RCC2, RING1, RNF181, RPL10A,
RPL11, RPL13AP6, RPL23, RPL30, RPL38, RPL39, RPL4, RPL6, RPL9, RPP21, RPS14, RPS15A, RPS16, RPS17, RPS18, RPS21, RPS24, RPS25, RPS27A, RPS29, RPS4X, RPS6, RSRC2, RUSF1, SAE1,
SARNP, SARS1, SARS2, SBF1, SCAMP3, SCAP, SCARB1, SCD, SDAD1, SF3A2, SF3B2, SF3B4, SFXN1, SGSM2, SINHCAF, SLC25A5, SLC25A51, SLC38A2, SLC3A2, SLC66A2, SLC7A1, SLC7A5, SMAD4, SMARCA4, SNAR-A1,
SND1, SNHG15, SNHG5, SNRPB, SNX3, SPATA2L, SRRM1, SRSF1, STARD7, STK32B, STOML2, STRA13, SUZ12, SYS1-DBNDD2, TCP1, TKT, TMEM186, TMEM256, TNPO2, TOMM20, TOMM22, TOMM40, TOP3B, TRA2B, TRABD,
TRAM1, TRRAP, TSC22D4, TSR2, TUBA1A, TUBA1B, TUBA1C, TUBB2B, U2AF2, UBB, UBE2E1, UBE2M, UBQLN4, URI1, UTP4, VARS1, VDAC2, VTI1A, WBP2, WDR18, XAB2, YARS1, YWHAQ, ZDHHC8, ZFR,
ZMPSTE24, ZNF14, ZNF486, ZNF511, ZNF569, ZNF787, ZYX
